Organism: Homo sapiens
Source: Harmonizome dataset LINCS L1000 CMAP Signatures of Differentially Expressed Genes for Small Molecules
Set type: small molecule perturbation
Association: gene-small molecule associations by differential expression of gene following small molecule perturbation
Measurement: gene expression by L1000 assay

Increased expression (37):
CHST15, COL5A1, ATF3, ANGPTL2, PCK1, TESK1, BZW2, SGCB, PDLIM3, COMP, ENPP1, IGL, COL11A1, 1060P11.3, INPP4B, PLAT, PEG10, GATA6, ACAA2, GAS1, KLF2, SOX9, CASP7, S100A14, LMCD1,
MAN1A1, RGS2, PLCB4, MAMLD1, RRAGD, IGFBP5, TUBA1A, THBS1, POLR2I, NMU, SCYL3, GSTM3

Decreased expression (24):
ATP8A1, C2CD2, CYP1B1, DCLK1, GAL, GOLGA8A, GOLGA8B, KCNN2, MX1, NEFH, NEFL, P3H2, PIEZO2, RCBTB2, RNASET2, RPL38, RUNX3, SELENOP, SLC16A1, SYBU, TBX3, TGFBI, TGFBR2, ZNF589

Gene set: BRD-K53566850_1-(4-chlorobenzyl)-4-[4-(2-methylphenyl)-1-piperazinyl]-1H-pyrazolo[3,4-d]pyrimidine_A549_6.0_h_10.0_um
